Organism: Homo sapiens
Source: Harmonizome dataset NIBR DRUG-seq U2OS MoA Box Gene Expression Profiles
Set type: drug perturbation
Association: gene-drug perturbation associations by differential expression of gene following drug perturbation
Measurement: gene expression by RNA-seq

Increased expression (41):
- RPL35 (ribosomal protein L35)
- RPLP1 (ribosomal protein lateral stalk subunit P1)
- RPS29 (ribosomal protein S29)
- C19orf33 (chromosome 19 open reading frame 33)
- RPS27 (ribosomal protein S27)
- RPS15 (ribosomal protein S15)
- RPS21 (ribosomal protein S21)
- COX6B1 (cytochrome c oxidase subunit 6B1)
- SNX8 (sorting nexin 8)
- RPLP2 (ribosomal protein lateral stalk subunit P2)
- SF3B5 (splicing factor 3b subunit 5)
- UQCR11 (ubiquinol-cytochrome c reductase, complex III subunit XI)
- POLR2L (RNA polymerase II, I and III subunit L)
- RPL36 (ribosomal protein L36)
- CENPX (centromere protein X)
- RPL37 (ribosomal protein L37)
- UBA52 (ubiquitin A-52 residue ribosomal protein fusion product 1)
- UQCR10 (ubiquinol-cytochrome c reductase, complex III subunit X)
- RPS19 (ribosomal protein S19)
- RPL38 (ribosomal protein L38)
- TMSB10 (thymosin beta 10)
- RPL37A (ribosomal protein L37a)
- LAMTOR4 (late endosomal/lysosomal adaptor, MAPK and MTOR activator 4)
- CCNI (cyclin I)
- FAU (FAU ubiquitin like and ribosomal protein S30 fusion)
- RPL39 (ribosomal protein L39)
- NDUFA3 (NADH:ubiquinone oxidoreductase subunit A3)
- RPS10 (ribosomal protein S10)
- RPL18A (ribosomal protein L18a)
- C19orf53 (chromosome 19 open reading frame 53)
- RUVBL2 (RuvB like AAA ATPase 2)
- UBL5 (ubiquitin like 5)
- RPL32 (ribosomal protein L32)
- ELOB (elongin B)
- S100A9 (S100 calcium binding protein A9)
- TFDP1 (transcription factor Dp-1)
- ATOX1 (antioxidant 1 copper chaperone)
- RPL31 (ribosomal protein L31)
- ROMO1 (reactive oxygen species modulator 1)
- OST4 (oligosaccharyltransferase complex subunit 4, non-catalytic)
- COX5B (cytochrome c oxidase subunit 5B)

Decreased expression (6):
LRRC37B, RXYLT1, RPF2, NFKBIA, RPL11, RBPJ

Gene set: AC-31-SL44_1uM
Dose=1uM, Melatonin, Apoptosis Inducers;NOS2 Expression Inhibitors;Free Radical Scavengers;TH Expression Enhancers;Antioxidants targeting MTNR1A, MTNR1B (Novartis, 896)
Link: https://pubchem.ncbi.nlm.nih.gov/compound/896
